Organism: Homo sapiens
Source: Harmonizome dataset Carcinogenome Chemical Perturbation Carcinogenicity Signatures
Set type: small molecule perturbation
Association: gene-small molecule perturbation associations by differential expression of gene following small molecule perturbation
Measurement: gene expression by L1000 assay

Increased expression (5):
- HYOU1 (hypoxia up-regulated 1)
- CGRRF1 (cell growth regulator with ring finger domain 1)
- PDLIM1 (PDZ and LIM domain 1)
- CASP2 (caspase 2)
- SLC1A4 (solute carrier family 1 member 4)

Decreased expression (8):
- BASP1 (brain abundant membrane attached signal protein 1)
- NT5DC2 (5'-nucleotidase domain containing 2)
- GDF15 (growth differentiation factor 15)
- RNF167 (ring finger protein 167)
- MAPKAPK3 (MAPK activated protein kinase 3)
- S100A8 (S100 calcium binding protein A8)
- TEX10 (testis expressed 10)
- PCNA (proliferating cell nuclear antigen)

Gene set: CRCGN016_MCF10A.WT.HP_24H:C18
2,4-diaminotoluene 10.99 um perturbation at 24 h in MCF10A.WT.HP (Carcinogenome)
